Organism: Homo sapiens
Source: Enrichr library LINCS L1000 Chem Pert
Set type: genes differentially expressed after treatment with a drug or compound
Resource: https://clue.io/

Up-regulated or higher (98):
- ACSM3 (acyl-CoA synthetase medium chain family member 3)
- ADCY1 (adenylate cyclase 1)
- AHNAK (AHNAK nucleoprotein)
- AMDHD2 (amidohydrolase domain containing 2)
- ANKRD36B (ankyrin repeat domain 36B)
- ANXA1 (annexin A1)
- APOE (apolipoprotein E)
- ATXN1 (ataxin 1)
- BNIP3L (BCL2 interacting protein 3 like)
- C6orf62 (chromosome 6 open reading frame 62)
- CAPN1 (calpain 1)
- CARS1 (cysteinyl-tRNA synthetase 1)
- CD44 (CD44 molecule (IN blood group))
- CEBPA (CCAAT enhancer binding protein alpha)
- CIAO3 (cytosolic iron-sulfur assembly component 3)
- COBL (cordon-bleu WH2 repeat protein)
- COPA (coat protein complex I subunit alpha)
- CORO1B (coronin 1B)
- CPD (carboxypeptidase D)
- CPS1 (carbamoyl-phosphate synthase 1)
- CRISP3 (cysteine rich secretory protein 3)
- DDIT4 (DNA damage inducible transcript 4)
- DEPTOR (DEP domain containing MTOR interacting protein)
- ERBB2 (erb-b2 receptor tyrosine kinase 2)
- EXOSC4 (exosome component 4)
- FAXDC2 (fatty acid hydroxylase domain containing 2)
- FGF13 (fibroblast growth factor 13)
- GATA3 (GATA binding protein 3)
- GNG11 (G protein subunit gamma 11)
- GOLGA8A (golgin A8 family member A)
- GPNMB (glycoprotein nmb)
- GSE1 (Gse1 coiled-coil protein)
- GULP1 (GULP PTB domain containing engulfment adaptor 1)
- H2BC12 (H2B clustered histone 12)
- HBE1 (hemoglobin subunit epsilon 1)
- HEY1 (hes related family bHLH transcription factor with YRPW motif 1)
- HLA-DMA (major histocompatibility complex, class II, DM alpha)
- HNMT (histamine N-methyltransferase)
- IFITM1 (interferon induced transmembrane protein 1)
- IGFBP1 (insulin like growth factor binding protein 1)
- IGFBP5 (insulin like growth factor binding protein 5)
- IL1R1 (interleukin 1 receptor type 1)
- IL6ST (interleukin 6 cytokine family signal transducer)
- KRAS (KRas proto-oncogene, GTPase)
- KRT18 (keratin 18)
- KRT19 (keratin 19)
- LBP (lipopolysaccharide binding protein)
- LCN2 (lipocalin 2)
- LGALS3 (galectin 3)
- LOC100272216
- LOX (lysyl oxidase)
- LRRC17 (leucine rich repeat containing 17)
- MARCKS (myristoylated alanine rich protein kinase C substrate)
- MLPH (melanophilin)
- MTA1 (metastasis associated 1)
- MVP (major vault protein)
- MYLIP (myosin regulatory light chain interacting protein)
- NEAT1 (nuclear paraspeckle assembly transcript 1)
- OLFM4 (olfactomedin 4)
- P2RX5 (purinergic receptor P2X 5)
- PAPSS1 (3'-phosphoadenosine 5'-phosphosulfate synthase 1)
- PGAP3 (post-GPI attachment to proteins phospholipase 3)
- PHGDH (phosphoglycerate dehydrogenase)
- PIK3R1 (phosphoinositide-3-kinase regulatory subunit 1)
- PITPNC1 (phosphatidylinositol transfer protein cytoplasmic 1)
- PLAAT4 (phospholipase A and acyltransferase 4)
- PLCB1 (phospholipase C beta 1)
- PPFIBP2 (PPFIB scaffold protein 2)
- PPM1A (protein phosphatase, Mg2+/Mn2+ dependent 1A)
- PRAME (PRAME nuclear receptor transcriptional regulator)
- QPCT (glutaminyl-peptide cyclotransferase)
- QPRT (quinolinate phosphoribosyltransferase)
- RETREG1 (reticulophagy regulator 1)
- RHOBTB1 (Rho related BTB domain containing 1)
- RNASE4 (ribonuclease A family member 4)
- RNASET2 (ribonuclease T2)
- RPL31 (ribosomal protein L31)
- S100P (S100 calcium binding protein P)
- SAT1 (spermidine/spermine N1-acetyltransferase 1)
- SATB2 (SATB homeobox 2)
- SEL1L3 (SEL1L family member 3)
- SELENBP1 (selenium binding protein 1)
- SFRP1 (secreted frizzled related protein 1)
- SLC2A10 (solute carrier family 2 member 10)
- SPP1 (secreted phosphoprotein 1)
- STK39 (serine/threonine kinase 39)
- TARBP1 (tRNA guanosine 2 -O-methyltransferase TARBP1)
- TBL1X (transducin beta like 1 X-linked)
- TMT1A (thiol methyltransferase 1A)
- TOM1L1 (target of myb1 like 1 membrane trafficking protein)
- TP53I3 (tumor protein p53 inducible protein 3)
- TPP1 (tripeptidyl peptidase 1)
- TRAF5 (TNF receptor associated factor 5)
- TRAK2 (trafficking kinesin protein 2)
- TSC22D3 (TSC22 domain family member 3)
- VEGFA (vascular endothelial growth factor A)
- WIF1 (Wnt inhibitory factor 1)
- ZNF318 (zinc finger protein 318)

Down-regulated or lower (86):
- ME1 (malic enzyme 1)
- MYBL2 (MYB proto-oncogene like 2)
- CENPA (centromere protein A)
- CRK (CRK proto-oncogene, adaptor protein)
- GNAI1 (G protein subunit alpha i1)
- CCNC (cyclin C)
- RDX (radixin)
- SPRR1A (small proline rich protein 1A)
- EGR2 (early growth response 2)
- CCN1 (cellular communication network factor 1)
- PLOD2 (procollagen-lysine,2-oxoglutarate 5-dioxygenase 2)
- EBP (EBP cholestenol delta-isomerase)
- QDPR (quinoid dihydropteridine reductase)
- PARP2 (poly(ADP-ribose) polymerase 2)
- KRT10 (keratin 10)
- PPIC (peptidylprolyl isomerase C)
- SLC43A3 (solute carrier family 43 member 3)
- PNP (purine nucleoside phosphorylase)
- MAD2L1 (mitotic arrest deficient 2 like 1)
- G3BP1 (G3BP stress granule assembly factor 1)
- ARPP19 (cAMP regulated phosphoprotein 19)
- UBE2C (ubiquitin conjugating enzyme E2 C)
- PBX3 (PBX homeobox 3)
- LSM5 (LSM5 homolog, U6 small nuclear RNA and mRNA degradation associated)
- MKI67 (marker of proliferation Ki-67)
- COASY (Coenzyme A synthase)
- POSTN (periostin)
- KRT5 (keratin 5)
- KRT14 (keratin 14)
- NR4A2 (nuclear receptor subfamily 4 group A member 2)
- GPRC5A (G protein-coupled receptor class C group 5 member A)
- DCN (decorin)
- SLC2A1 (solute carrier family 2 member 1)
- XIST (X inactive specific transcript)
- FGFBP1 (fibroblast growth factor binding protein 1)
- MELK (maternal embryonic leucine zipper kinase)
- SMC4 (structural maintenance of chromosomes 4)
- CCNA2 (cyclin A2)
- POLR2K (RNA polymerase II, I and III subunit K)
- CDC25A (cell division cycle 25A)
- SLC27A2 (solute carrier family 27 member 2)
- KIF20A (kinesin family member 20A)
- BIRC5 (baculoviral IAP repeat containing 5)
- PLK1 (polo like kinase 1)
- SLC5A3 (solute carrier family 5 member 3)
- ATAD2 (ATPase family AAA domain containing 2)
- COL5A1 (collagen type V alpha 1 chain)
- TOP2A (DNA topoisomerase II alpha)
- TNNC1 (troponin C1, slow skeletal and cardiac type)
- CALB1 (calbindin 1)
- TIMP3 (TIMP metallopeptidase inhibitor 3)
- CYP26B1 (cytochrome P450 family 26 subfamily B member 1)
- CCND1 (cyclin D1)
- CD58 (CD58 molecule)
- AQP3 (aquaporin 3 (Gill blood group))
- MIF (macrophage migration inhibitory factor)
- SYNCRIP (synaptotagmin binding cytoplasmic RNA interacting protein)
- EZH2 (enhancer of zeste 2 polycomb repressive complex 2 subunit)
- MCM10 (minichromosome maintenance 10 replication initiation factor)
- S100A8 (S100 calcium binding protein A8)
- ANXA3 (annexin A3)
- GNAS (GNAS complex locus)
- KCTD12 (potassium channel tetramerization domain containing 12)
- CDK1 (cyclin dependent kinase 1)
- ADGRG2 (adhesion G protein-coupled receptor G2)
- RRM2 (ribonucleotide reductase regulatory subunit M2)
- S100A2 (S100 calcium binding protein A2)
- PAM (peptidylglycine alpha-amidating monooxygenase)
- STMN1 (stathmin 1)
- CKS2 (CDC28 protein kinase regulatory subunit 2)
- SCEL (sciellin)
- HOPX (HOP homeobox)
- H4C3 (H4 clustered histone 3)
- NCAPG (non-SMC condensin I complex subunit G)
- KRT17 (keratin 17)
- C1orf116 (chromosome 1 open reading frame 116)
- ANP32E (acidic nuclear phosphoprotein 32 family member E)
- GTSE1 (G2 and S-phase expressed 1)
- SFN (stratifin)
- TMEM97 (transmembrane protein 97)
- CHGB (chromogranin B)
- ALCAM (activated leukocyte cell adhesion molecule)
- KRT6A (keratin 6A)
- AKT1 (AKT serine/threonine kinase 1)
- NEFH (neurofilament heavy chain)
- FILIP1L (filamin A interacting protein 1 like)

Gene list: LJP005 SKBR3 24H-neratinib-0.37
